3-hydroxy-DL-kynurenine
Homo sapiens, DSigDB

Evidence: expression signature from Connectivity Map microarrays

Down in HL60 cells (1):
CLIC4

Up in MCF7 cells (2):
CYP1A1, CYP1B1
